Organism: Mus musculus
Source: Enrichr library HDSigDB Mouse 2021
Set type: gene signatures collected for Huntington's disease research
Resource: https://www.hdinhd.org/

Genes (30):
Aldoc, Arhgef33, Cct2, Cttn, Dnm1l, Dock3, Dock4, Eef1g, Fubp3, Gna11, Gng2, Gpatch8, Hspa1a, Hspa1b, Irf2bpl, Khsrp, Mpp2, Nid1, Otub1, Pdia4, Pllp, Ppme1, Ppp4r4, Ptma, Rack1,
Rpl35rt, Rtn1, Srp68, Sugt1, Ube2d3

Gene list: Insoluble Proteins Enriched In Hippocampus Of 5 Wk R6/2 Mice Vs WT PMID29166617
Study: PMID:29166617
